CPC005 HT29 24H-lomatin-10.0
Homo sapiens, Enrichr library LINCS L1000 Chem Pert

Set type: genes differentially expressed after treatment with a drug or compound
Resource: https://clue.io/

Up-regulated or higher (48):
CLDN3 GTF2A2 ECHDC1 DNASE1L1 CD8A ASXL2 ST3GAL6 PMP22 EPS8L1 KAT8 APLNR DPY19L4 MROH9 CAPZA2 MYO1F PMPCA CD320 GPC4 ATP6V0C CAMSAP1 C6orf62 ARID4B ATG3 BRCA2 ABCC3
ABCA1 IL16 EPS8 ANGPT2 RARB EHMT1 APOC4 NR2F6 CBLL1 PNLIPRP2 BTBD7 AOX1 NPBWR2 ITGB3 DUSP7 LINC00472 ASGR2 CPNE6 ZBTB35 ARID3B AZGP1P1 KCND3 CCL5

Down-regulated or lower (62):
ADAM28, ADD3, AFF1, APBA1, APIP, APOE, ARHGAP33, ATP2B1, B4GALT1, BCAR3, BCL7A, C1orf21, C2, CCPG1, CD7, CNTNAP2, CRELD1, CSN1S1, CTBP2, DCPS, DHRS2, DKFZP434A062, DMWD, DPYSL3, DSCR4,
DTNA, DTX2, DYRK2, EPOR, FAM184A, FGFR2, FTSJ1, GOLGB1, HAVCR1, HBB, HBS1L, HLF, IER3IP1, IFI44L, IL22RA1, LINC00588, LOX, MELK, NOX1, NRP1, PAX8, PCMT1, PIN1P1, POU5F1P4, PTGES,
PTPN21, RB1, SEC22B, SRCAP, STX4, TALDO1, TANC2, WASHC3, XK, YRDC, ZNF862, ZSCAN2
